Organism: Homo sapiens
Source: Enrichr library LINCS L1000 Chem Pert
Set type: genes differentially expressed after treatment with a drug or compound
Resource: https://clue.io/

Up-regulated or higher (58):
- TCF7L2 (transcription factor 7 like 2)
- CXCL3 (C-X-C motif chemokine ligand 3)
- P2RY14 (purinergic receptor P2Y14)
- DKK1 (dickkopf Wnt signaling pathway inhibitor 1)
- TAGLN2 (transgelin 2)
- FCGR1BP (Fc gamma receptor Ib, pseudogene)
- BAG3 (BAG cochaperone 3)
- CXCL2 (C-X-C motif chemokine ligand 2)
- CAV2 (caveolin 2)
- SERPING1 (serpin family G member 1)
- CFH (complement factor H)
- ATP11B (ATPase phospholipid transporting 11B (putative))
- CLDN10 (claudin 10)
- CD14 (CD14 molecule)
- PLAAT3 (phospholipase A and acyltransferase 3)
- LOXL2 (lysyl oxidase like 2)
- AMIGO2 (adhesion molecule with Ig like domain 2)
- SOX9 (SRY-box transcription factor 9)
- SLC15A2 (solute carrier family 15 member 2)
- APOL1 (apolipoprotein L1)
- SERPINE1 (serpin family E member 1)
- C1QA (complement C1q A chain)
- DEPP1 (DEPP autophagy regulator 1)
- HSPA1A (heat shock protein family A (Hsp70) member 1A)
- HNMT (histamine N-methyltransferase)
- TNS3 (tensin 3)
- HSPA6 (heat shock protein family A (Hsp70) member 6)
- HLA-DQA1 (major histocompatibility complex, class II, DQ alpha 1)
- PTGIS (prostaglandin I2 synthase)
- LMCD1 (LIM and cysteine rich domains 1)
- RIPOR2 (RHO family interacting cell polarization regulator 2)
- SPINT2 (serine peptidase inhibitor, Kunitz type 2)
- COL5A2 (collagen type V alpha 2 chain)
- HSPA8 (heat shock protein family A (Hsp70) member 8)
- YBX3 (Y-box binding protein 3)
- CXCL5 (C-X-C motif chemokine ligand 5)
- ADGRE2 (adhesion G protein-coupled receptor E2)
- CLU (clusterin)
- HSPH1 (heat shock protein family H (Hsp110) member 1)
- FKBP11 (FKBP prolyl isomerase 11)
- ADGRE5 (adhesion G protein-coupled receptor E5)
- EGFR (epidermal growth factor receptor)
- CAMK2N1 (calcium/calmodulin dependent protein kinase II inhibitor 1)
- MME (membrane metalloendopeptidase)
- TSPAN8 (tetraspanin 8)
- SULF1 (sulfatase 1)
- XIST (X inactive specific transcript)
- VNN1 (vanin 1)
- ANXA10 (annexin A10)
- SULT1C2 (sulfotransferase family 1C member 2)
- DNAJB1 (DnaJ heat shock protein family (Hsp40) member B1)
- EFNB2 (ephrin B2)
- CD163 (CD163 molecule)
- INHBB (inhibin subunit beta B)
- DDIT4 (DNA damage inducible transcript 4)
- TNS1 (tensin 1)
- ALDH1A1 (aldehyde dehydrogenase 1 family member A1)
- FBP1 (fructose-bisphosphatase 1)

Down-regulated or lower (46):
PIP, DCT, RPS4Y1, S100A8, NTS, SFRP1, ESR1, LGALS1, ANKRD36B, TMEM158, DDX3Y, S100A9, ADRB2, SERPINB2, NID2, SLC16A6, PDLIM3, TFF3, FABP5, NPY1R, STUB1, BMP2, MLLT3, EIF1AY, NPTX1,
APOD, CES1, CA1, KDM5D, RFX5, PRDX2, TYMS, BEX1, SNAP25, SINHCAF, FAS, HMG20B, CCND2, DHRS2, CA11, KDM3A, SATB2, HBD, ABHD17A, ITM2A, LTF

Gene list: LJP005 MCF7 3H-NVP-AUY922-1.11
